# Tiagabine

Organism: Homo sapiens
Source: Enrichr library Proteomics Drug Atlas 2023
Set type: proteins whose abundance changes after treatment with a compound
Resource: https://www.nature.com/articles/s41587-022-01539-0

Up-regulated or higher (147):
ALG13, ANTKMT, AP5S1, ARL16, ATG101, BOLA2, CCDC15, CCNYL1, CDC42SE2, CDR2, CIAO2B, CNTLN, COMMD6, COQ10B, CYB561, DCAF5, DDN, DHRS3, DIPK1B, DMAC2, DSTYK, DUSP5, DYNLRB1, ELOB, ELOC,
EMC7, EWSR1, FBRSL1, FBXL3, FGFR4, FKBP1A, FKBP4, FKBP5, GAMT, GATD1, GLO1, GRAMD2B, HAUS1, HAUS8, HDAC1, HMGB2, HNRNPA1, HRAS, IAH1, IFITM3, IMMP2L, IMMT, IRX4, ITGA7, KCNK1,
KCTD12, KCTD17, KLHDC2, LBR, LSM1, MACC1, MALSU1, MAT1A, MAZ, MBNL2, MBOAT2, MEMO1, MID1IP1, MIEF1, MIEN1, MPDU1, MPHOSPH9, MRPL34, MRPL51, MRPL57, MYNN, NAPB, NHSL1, NLGN2, NOVA1,
NTN1, NUP62, OGG1, OXA1L, P2RX4, PBLD, PFDN5, PIP4P2, PITPNM1, PKD2, PKM, PLEK, PLEKHG1, PLEKHG3, PLEKHJ1, PNKD, POLR1D, POLR2L, PRKD3, PROSER3, PRPF4, PSRC1, RAB40C, RCAN1, RGP1,
RNF26, RPL26L1, RPL30, RPL34, RPL36, RPL37A, SATB1, SDC1, SDF2, SEC14L1, SEH1L, SELENOI, SIAH1, SLC19A2, SLC38A5, SLC3A2, SOX6, SUMO1, SYPL1, TBC1D16, TCEA3, TCF3, TFG, THAP11, THAP3,
TIGD1, TIMM10B, TINAGL1, TJP1, TMEM179B, TRIP6, TRMT112, TSEN15, TTLL4, UBE2D3, USP31, YBX3, YIF1B, ZBED8L, ZKSCAN4, ZMYND19, ZNF226, ZNF302, ZNF362, ZNF367, ZNF444, ZNF449

Down-regulated or lower (145):
- ABTB1 (ankyrin repeat and BTB domain containing 1)
- ACTN3 (actinin alpha 3)
- ACY1 (aminoacylase 1)
- ARHGAP44 (Rho GTPase activating protein 44)
- ARMC7 (armadillo repeat containing 7)
- ATP5PF (ATP synthase peripheral stalk subunit F6)
- AURKAIP1 (aurora kinase A interacting protein 1)
- BAG3 (BAG cochaperone 3)
- BAK1 (BCL2 antagonist/killer 1)
- BCLAF3 (BCLAF1 and THRAP3 family member 3)
- BMPR1B (bone morphogenetic protein receptor type 1B)
- BORCS5 (BLOC-1 related complex subunit 5)
- BRD10 (bromodomain containing 10)
- CALD1 (caldesmon 1)
- CALM2 (calmodulin 2)
- CBR1 (carbonyl reductase 1)
- CBY1 (chibby 1, beta catenin antagonist)
- CCDC85B (coiled-coil domain containing 85B)
- CCNQ (cyclin Q)
- CD2BP2 (CD2 cytoplasmic tail binding protein 2)
- CD82 (CD82 molecule)
- CHCHD4 (coiled-coil-helix-coiled-coil-helix domain containing 4)
- CKS2 (CDC28 protein kinase regulatory subunit 2)
- CLCN3 (Cl-/H+ antiporter 3)
- CLTA (clathrin light chain A)
- CNTN1 (contactin 1)
- COL13A1 (collagen type XIII alpha 1 chain)
- COL14A1 (collagen type XIV alpha 1 chain)
- COL6A3 (collagen type VI alpha 3 chain)
- COL7A1 (collagen type VII alpha 1 chain)
- COMMD2 (COMM domain containing 2)
- COPS4 (COP9 signalosome subunit 4)
- COPS8 (COP9 signalosome subunit 8)
- COQ4 (coenzyme Q4)
- DES (desmin)
- DNM1L (dynamin 1L)
- DOLK (dolichol kinase)
- DOLPP1 (dolichyldiphosphatase 1)
- DPP4 (dipeptidyl peptidase 4)
- DRC4 (dynein regulatory complex subunit 4)
- ELL2 (elongation factor for RNA polymerase II 2)
- ELOVL1 (ELOVL fatty acid elongase 1)
- ENO1 (enolase 1)
- ENSA (endosulfine alpha)
- ERCC6 (ERCC excision repair 6, chromatin remodeling factor)
- FAM135B (family with sequence similarity 135 member B)
- FBXW7 (F-box and WD repeat domain containing 7)
- FGFBP1 (fibroblast growth factor binding protein 1)
- FTL (ferritin light chain)
- FUNDC2 (FUN14 domain containing 2)
- GCSH (glycine cleavage system protein H)
- GID8 (GID complex subunit 8 homolog)
- GRHL1 (grainyhead like transcription factor 1)
- GXYLT1 (glucoside xylosyltransferase 1)
- HMCN1 (hemicentin 1)
- HPCAL4 (hippocalcin like 4)
- HSPA12B (heat shock protein family A (Hsp70) member 12B)
- HSPA5 (heat shock protein family A (Hsp70) member 5)
- IFRD1 (interferon related developmental regulator 1)
- IKBKG (inhibitor of nuclear factor kappa B kinase regulatory subunit gamma)
- IL10RB (interleukin 10 receptor subunit beta)
- IP6K2 (inositol hexakisphosphate kinase 2)
- KDM4C (lysine demethylase 4C)
- KMT2B (lysine methyltransferase 2B)
- LAMA3 (laminin subunit alpha 3)
- LDHD (lactate dehydrogenase D)
- LENG9 (leukocyte receptor cluster member 9)
- LIMCH1 (LIM and calponin homology domains 1)
- LRFN3 (leucine rich repeat and fibronectin type III domain containing 3)
- LRRFIP1 (LRR binding FLII interacting protein 1)
- MED7 (mediator complex subunit 7)
- MED8 (mediator complex subunit 8)
- METAP2 (methionyl aminopeptidase 2)
- MLLT6 (MLLT6, PHD finger containing)
- MRPL49 (mitochondrial ribosomal protein L49)
- MT1F (metallothionein 1F)
- MT1X (metallothionein 1X)
- MYL6 (myosin light chain 6)
- NDFIP1 (Nedd4 family interacting protein 1)
- NFE2L1 (NFE2 like bZIP transcription factor 1)
- NUCB1 (nucleobindin 1)
- OTULINL (OTU deubiquitinase with linear linkage specificity like)
- PAIP2 (poly(A) binding protein interacting protein 2)
- PDE2A (phosphodiesterase 2A)
- PDGFC (platelet derived growth factor C)
- PEX14 (peroxisomal biogenesis factor 14)
- PEX5 (peroxisomal biogenesis factor 5)
- PHLDB3 (pleckstrin homology like domain family B member 3)
- PLAUR (plasminogen activator, urokinase receptor)
- POFUT3 (protein O-fucosyltransferase 3)
- POLQ (DNA polymerase theta)
- PPP1R2B (PPP1R2 family member B)
- PRICKLE3 (prickle planar cell polarity protein 3)
- PSME1 (proteasome activator subunit 1)
- PTK6 (protein tyrosine kinase 6)
- PTMS (parathymosin)
- RAD23A (RAD23 nucleotide excision repair protein A)
- RFXAP (regulatory factor X associated protein)
- RGS12 (regulator of G protein signaling 12)
- RMDN2 (regulator of microtubule dynamics 2)
- RNF126 (ring finger protein 126)
- RNF13 (ring finger protein 13)
- RNF19A (ring finger protein 19A, RBR E3 ubiquitin protein ligase)
- RPL36A (ribosomal protein L36a)
- RPLP1 (ribosomal protein lateral stalk subunit P1)
- RPLP2 (ribosomal protein lateral stalk subunit P2)
- S100A5 (S100 calcium binding protein A5)
- SERINC5 (serine incorporator 5)
- SERPINI1 (serpin family I member 1)
- SGPP1 (sphingosine-1-phosphate phosphatase 1)
- SIRT2 (sirtuin 2)
- SLC25A26 (solute carrier family 25 member 26)
- SLC30A7 (solute carrier family 30 member 7)
- SPPL3 (signal peptide peptidase like 3)
- SRD5A3 (steroid 5 alpha-reductase 3)
- STMN2 (stathmin 2)
- SYN2 (synapsin II)
- TAPT1 (transmembrane anterior posterior transformation 1)
- TCP11L1 (t-complex 11 like 1)
- TM7SF2 (transmembrane 7 superfamily member 2)
- TMEM184C (transmembrane protein 184C)
- TMEM41B (transmembrane protein 41B)
- TMEM63A (transmembrane protein 63A)
- TMOD1 (tropomodulin 1)
- TMSB10 (thymosin beta 10)
- TNFRSF12A (TNF receptor superfamily member 12A)
- TOR3A (torsin family 3 member A)
- TPM4 (tropomyosin 4)
- TRAPPC6A (trafficking protein particle complex subunit 6A)
- TSPAN3 (tetraspanin 3)
- TTC17 (tetratricopeptide repeat domain 17)
- UBE2NL (ubiquitin conjugating enzyme E2 N like (gene/pseudogene))
- USB1 (U6 snRNA biogenesis phosphodiesterase 1)
- USP19 (ubiquitin specific peptidase 19)
- VGF (VGF nerve growth factor inducible)
- WDR25 (WD repeat domain 25)
- ZBTB43 (zinc finger and BTB domain containing 43)
- ZC3H12A (zinc finger CCCH-type containing 12A)
- ZFP1 (ZFP1 zinc finger protein)
- ZNF225 (zinc finger protein 225)
- ZNF445 (zinc finger protein 445)
- ZNF446 (zinc finger protein 446)
- ZNF564 (zinc finger protein 564)
- ZNF587 (zinc finger protein 587)
- ZNF714 (zinc finger protein 714)
